Organism: Homo sapiens
Source: Enrichr library LINCS L1000 Chem Pert Consensus Sigs
Set type: genes differentially expressed after treatment with a drug or compound
Resource: https://maayanlab.cloud/sigcom-lincs/#/Download

Up-regulated or higher (243):
ADGRF5, PRKCSH, SELENBP1, DPP4, NBEA, ERAP1, PDE1A, ORAI3, CASP1, BSG, PDGFRL, MTUS1, CXCL10, MCTP1, CD36, PBX1, MSRB2, SLC46A3, ABCG2, FLT1, TRAPPC6A, RARRES1, TP53, CEACAM6, NOP53,
PLXDC1, WWOX, TSPAN31, SLC2A10, VPS51, MYL6B, NYNRIN, CDKN1B, ARHGAP15, SLC67A1, PAX6, IFT27, RSAD2, PDCD4, SALL2, PDK2, APOD, GSTK1, CYBA, MINDY1, EIF2D, CFH, LGALS3BP, APOL3, GAA,
TPCN1, CA12, TFF1, CREBL2, PHC1, RHOBTB3, RBPMS, PAN2, FGL2, TMEM176B, IDO1, VCAM1, ATP5MC2, TNFSF13, ERAP2, LYN, OSR2, GUSB, BTN3A3, HACL2, ABCA8, ETFB, UCP2, FBP1, MPPED2,
S100A8, DHFR, CLEC2B, BTN3A2, CELSR2, TRANK1, CTSS, KDM5A, OPHN1, HDAC6, ZMYND8, LITAF, EFCAB14, ASPA, TMT1A, EGR1, MACROD1, NANOG, PARP4, TSPAN12, GBP2, ABHD6, CP, ACKR3, IL15RA,
CEBPD, TMEM176A, OLFML2A, JADE2, EFNB3, CASP10, CFD, OXA1L, TAPBPL, CRYBG1, EPHX1, HLA-C, GALNT12, RGS5, GSDMD, PLAAT3, IMPA2, FMO3, PLBD1, SLC3A1, TNFSF10, CD14, PDGFD, PATZ1, APOL6,
PNMA2, PSMB8, SMAD3, TPBG, MANSC1, PRKAR2B, IFI44L, GNAL, NRN1, TIMM22, CALR, PARM1, TCTN2, CCNG1, PLEKHA5, GOLPH3L, NID2, MAP3K8, C2CD5, MAN1C1, PROM1, FAXDC2, MEIS1, CRABP1, SAMD9,
BBX, GAS1, MEIS2, AMACR, FOXO4, HIGD2A, AQP3, CAMK2N1, BTN3A1, BNC2, B4GAT1, LAMA4, GSTZ1, HAUS4, IFNAR2, IFIT3, DPYD, RFC2, C1R, ARL2, ITM2A, IKBKE, PNRC1, CFB, PXDN,
RARRES2, HERC5, TNFAIP6, LETMD1, AOC1, MYLIP, CHEK2, PAIP2B, MLEC, EIF4B, LY6E, PDZK1IP1, IFI16, SLC1A3, ECH1, DHDDS, PLAAT4, FBLN1, HBP1, MRPS27, HOXB7, HLA-F, NDUFS7, CAMLG, ARB2A,
DDX60, PAFAH1B3, PSIP1, MAOA, PLSCR4, RNF167, IRF1, BEX3, DLG3, S100A9, WDTC1, ACACB, BST2, ENPP1, NIPSNAP1, C1QA, ABCA1, CFI, MCF2L, ACOX2, FTO, SORBS3, TFPI, APPBP2, IFITM2,
MVP, RNF130, LMAN2, TGFBR3, STC1, EFNA1, MX2, HSD17B11, PSMB9, ENPEP, SCD5, LXN, ASPN, EPHA3, IFIT1, KCNJ2, CCL8, IFITM1

Down-regulated or lower (249):
ACAT2, ACTA1, ACTN1, ADH5, ADRM1, AGO2, ALCAM, ANPEP, ANXA3, AREG, ARF4, ARG2, ARNT2, ASNS, ASNSD1, ATF3, ATG101, ATP6V0B, BDNF, BTG3, CACYBP, CALD1, CCN1, CCND1, CCND2,
CD44, CD52, CEMIP, CHEK1, CHERP, CHORDC1, CKB, CLDND1, CLP1, CNN3, COL2A1, COL6A2, CORO1C, COTL1, CPB1, CSGALNACT2, CXCL13, CYCS, CYP51A1, DDX21, DDX42, DEF8, DHCR7, DKK1, DLX2,
DNAJA1, DNAJC9, DSP, DSTN, DUSP14, DUSP2, EEF1A2, EIF3J, ELN, ELOVL1, EMP1, ENC1, EPHA2, EZR, FABP5, FASTKD5, FDPS, FGFR2, FHL1, FLNA, FN1, FOSL1, GALNT3, GEM, GJA1,
GLIPR1, GLRX2, GLS, GRPEL1, GSK3B, GSPT1, GSTM3, GSTP1, HACD1, HBEGF, HIGD1A, HMGA2, HMGCS1, HSD17B12, HSPA5, HSPA6, HSPB7, IARS2, ID1, ID3, IDH3A, IDI1, IFRD1, IGFBP2, INHBA,
IRAK1, ITCH, ITGAE, ITGAV, JAG1, JCHAIN, JMJD6, JPT1, JUN, KCNG1, KIF5C, KLF10, KLHL21, KLHL7, KPNA4, KRT13, KRT17, KRT7, KRT81, LAMC2, LGALS1, LGALS3, LIPG, LRRC59, LSS,
LTF, LYPLA1, MAP1B, MAP1LC3B, MAPK1, MCL1, ME2, MEAF6, MED17, MEF2C, MET, METAP1, MICAL2, MICALL1, MMP9, MOB4, MRGBP, MS4A1, MSMB, MSMO1, MTCL1, MXRA7, MYH2, MYL2, NCAPD3,
NDRG4, NOP16, NPTX2, NRBF2, NRIP3, NUP58, NXT1, ODC1, OSER1, PALLD, PCOLCE2, PDLIM5, PEA15, PGC, PHLDA1, PHLDA2, PIEZO1, PLAU, PLAUR, PMEPA1, POPDC3, PSMD12, PSME4, PTP4A1, PTS,
QPCT, RAB4A, RAB5IF, RAD23B, RANBP9, RAP1GDS1, RHCG, RHOB, RIC8A, RIT1, RRP15, S100A10, S100P, SC5D, SCGB1D2, SCRG1, SDC2, SERPINB2, SERPINB5, SERPINE1, SERPINE2, SERTAD2, SH3GLB1, SIK1, SLBP,
SLC19A2, SLC20A1, SLC25A32, SLC30A1, SLC7A11, SLC7A5, SLN, SMAD7, SMURF2, SMYD2, SNAI2, SOX9, SPHK1, SPOCK1, SQLE, STAG3, STK17A, STUB1, SYNM, TAGLN, TBC1D9, TBX3, TCEAL9, TES, TFB2M,
TFRC, TGFB2, TGFBI, THBS1, TIMM17A, TIMM8B, TIPARP, TMBIM1, TMEM158, TNFRSF12A, TPM1, TRAPPC4, TUBA4A, TUBB2A, TXNDC9, UAP1, UPP1, USP15, VCL, VEGFA, WIF1, YRDC, YTHDF1, ZNF532

Set: PP-1
